Organism: Homo sapiens
Source: Harmonizome dataset CMAP Signatures of Differentially Expressed Genes for Small Molecules
Set type: small molecule perturbation
Association: gene-small molecule associations by differential expression of gene following small molecule perturbation
Measurement: gene expression by microarray

Increased expression (99):
ABI2, ALDH8A1, AMOTL2, ANG, ASNS, ATF3, ATF4, ATP10B, ATP8B2, BAAT, BAZ2B, BLZF1, CCNG2, CEBPB, CHAC1, CLEC2B, COBLL1, CORO2B, CUZD1, DDIT3, DDIT4, DICER1, DIMT1, DNAJB9, DNAJC3,
EED, EGR1, ELN, EMID1, EMSY, EWSR1, FASTKD2, FGF2, FICD, FKBP14, FLJ11292, GADD45A, H4C5, HBS1L, HDLBP, HERPUD1, HPGD, HRK, HSPA13, HTR7, ICA1, INHBE, KLF9, KLHL20, LARP6,
LIF, LY6G6C, MAFF, MDM2, MEAK7, MICOS10P1, MRTFA, MYCL, N4BP2L1, NACA, NFATC3, NFIL3, NOP16, NR4A1, NRN1, OGA, OR2F1, ORC5, OVOL1, PMAIP1, PPP2R1B, PPP3R1, RNASE4, RUNX1T1, SBNO1,
SDF2L1, SEC24D, SLC43A3, SLC7A11, SP2, SRSF11, TEF, TES, TLR2, TNFRSF11B, TP63, TRIB3, TRIO, TXNIP, UGT2B15, VAC14, VEGFA, WSCD1, ZC3H13, ZFP36L1, ZFX, ZNF446, ZNF711, ZRSR2P1

Decreased expression (100):
ACAP2, PLEKHM2, RFWD3, NR1H2, PPP1R13L, ANKFY1, KIF20B, POLD3, NDC80, TUBGCP5, ERCC6L, SUOX, TET3, ESPL1, SRGAP2, PIBF1, CENPE, SLF2, PRKCD, TP53BP2, HYAL2, B3GNT2, CHD8, CCDC15, BAZ1A,
RPL13P5, FXR2, TRMT1L, KCNN4, EFNA4, CHST10, CEP85, DNA2, ZNF611, PPP1R10, PGP, ADCY6, KIF11, RNASEL, TPST2, PCF11, APPL1, NCAPH, PTPN3, C10orf88, SPDL1, SCAI, SMG9, HSPA2, PADI2,
KIF14, RBBP6, RBL1, SULT2B1, XK, SERPINH1, SMUG1, FOXC1, ANKS1A, DNMT3B, MYBL1, BLM, CASD1, INTS9, FANCC, NDRG4, ASPM, HOXC11, HSPA1A, NEDD4, EXO1, SNHG3, BCL11B, CENPI, PWP2,
ZNF573, SUV39H2, TBC1D31, BRCA2, NHLRC2, ZNF586, HAUS6, CABYR, DNAJA1, SIRAL2, ZCCHC2, CAPN15, EXOSC9, PDLIM2, HELZ, DSCAM, P2RY2, CSTF3, DLGAP5, ARHGEF16, POP1, RCOR1, BUB1B, PACSIN3, PISD

Gene set: thioguanosine-4989
